# BRD-K81035073

Organism: Homo sapiens
Source: Harmonizome dataset LINCS L1000 CMAP Chemical Perturbation Consensus Signatures
Set type: small molecule perturbation
Association: gene-small molecule associations by differential expression of gene following small molecule perturbation
Measurement: gene expression by L1000 assay

Increased expression (406):
TEDC2, GALR2, ATN1, NPM3, RFX1, DISC1, RAB5IF, MRPL41, GJA5, DUS2, S1PR5, H1-1, PCDHB8, PCDHGB4, DTYMK, BCL2L10, WNT6, TRAIP, OVOL1, GPR173, MC3R, IL2, WNT3, CDH7, IL4,
CCDC40, CCND3, H4C7, RNF114, WIF1, ZBTB33, NMUR1, AANAT, LDAH, SOX14, SEZ6L2, PAX3, DRD5, KCNF1, LOXL3, NPBWR2, LLPH, CLCN2, UBE2I, PDIA3, ZNF814, CLDN17, PDLIM2, CFAP46, CBX2,
ACTL7A, FUT7, PDYN, ATXN7L1, PIGL, MYO19, DUSP11, TSSK2, CHRM4, H2AC18, ALDH4A1, GTF2H4, PGPEP1, FSCN2, PITPNM3, DCTD, DOT1L, POU6F2, DNAH17, ADPGK, PRRG2, TREX2, SEPTIN2, OPRD1, MLNR,
FGF18, HADHA, H4C1, PCDHA6, ADGB, KCNA10, SRY, H2AC14, ELOVL6, TRAF4, VWA7, CWF19L1, ISOC1, OR2F2, H3C1, ATXN2L, SLC6A11, CIDEC, PPIL6, OR11A1, GINS4, MYDGF, LCN1, PSPN, PCDHA5,
ILKAP, IL12RB1, INPP1, SYNGR4, TNFRSF1B, NXPH3, DGCR6L, MTSS2, SLC13A4, TNFRSF21, CACNA1E, RPAIN, NEIL3, PPP1R2C, MLN, RXFP3, RAP1B, TAS2R13, NKX2-5, BLVRA, ZNRF4, HDAC3, PDE6A, CHMP6, ADARB2,
SOSTDC1, TFAP2A, LOC283683, RAB11B, PTENP1, KCNK13, GPR68, TRPC2, E2F1, CENPQ, GSC2, RGS20, ATG3, PCDHA3, TEX12, LMX1B, ABCC2, ST8SIA2, SOX18, PARP11, SMARCC1, NEUROG2, DIDO1, TIAM2, OMP,
YWHAH-AS1, EMX1, IL12RB2, GJA3, MGAT5, AMHR2, PAX7, SOCS2, U2AF1, PSME2, SLC67A1-AS, NHERF4, PRKCG, TMEM143, ALOXE3, OBSCN, RPL13P5, ADH5, CSE1L, DNAJC17, SLC15A1, GHSR, PDZK1, PRKACB, PPDPF,
GALT, TSEN34, MIA, DGKQ, TTLL4, TWF2, CCAR2, ADAMTS13, ZNF771, ANXA5, SLC25A30, ADAM29, AP4E1, PRRG3, EXO1, ALX4, TFF1, LRRC3, RAD52, STMN3, FGF8, LRCH4, TRIM15, FAM182A, MRM2,
ARF5, SERPINB7, ALOX15B, NSG1, DDX51, PROCR, POU3F3, PPP1R37, MPIG6B, PCYT1A, GDF9, HMOX2, ABO, CETN3, DLX4, MALL, GOLM1, RIMS1, GS1-600G8.3, SYMPK, RS1, SSTR1, ACTR5, KRTAP2-4, NCR2,
LGALS14, RNF25, POLDIP2, NVL, OGDH, SLC35H1, HOXC5, FOXD3, GNAI2, ADGRE1, GNS, HNF1A, XCR1, EPHB4, FASTKD4, CCNE1, SCARB1, TCOF1, SAMD4B, PSME1, PPA2, POGLUT2, OR10H2, PGC, ISOC2,
GNGT1, NAAA, EXOSC9, ZNF324B, PPP4R4, C22orf31, PCSK1N, PRM2, DUSP21, PDAP1, AAMP, TRAM2, ZNF460, SKA1, ELOA2, MAPK4, CFAP43, SLC5A2, OR1F2P, PRDM12, ASIP, H2BC9, COPS8, SNTG2, SOX1,
EYA4, VGLL1, BMP10, LBX1, GHRH, CLUHP3, THRB, CNTFR, RAE1, FGF6, FAM153A, CCDC70, PRSS50, HDAC2, TIMM22, CLDN18, WDR4, PKD2L2, GIP, GPR87, POMC, NCAPD3, SCRT1, GSK3A, IFNW1,
ETV4, NOS1, PDE6C, SLC7A4, KRT81, COL9A1, KLRC3, RPL28, SECTM1, CASP4, PCDHB6, HS2ST1, KRCC1, KLK5, CLK2, PKLR, TLX3, PYCR3, RPS6KB2, PDX1, CLDN9, ZNF629, IFNA8, EIF4E2, CPLANE2,
GALE, MOCS3, LNPEP, DAPP1, FSTL4, SIGMAR1, SSTR4, UTY, ARPC1B, UTS2, CDX4, PLEKHH3, ZNF549, HYAL2, PARPBP, POLA2, PLA2G2F, FN3K, TARS2, SPC25, BLCAP, LYZL6, PLA2G2E, CCNP, HOXD9,
GJB5, TNPO1, MYH13, IFT52, ADRA1B, TNP2, UMPS, KDELR1, NPPC, GATA1, GRIN2D, PSMA7, INCENP, KCNG2, PHB2, GRHPR, NEK3, CYB561D2, ALPI, TSPYL1, GUCA1B, ASB4, CCT6A, CLUL1, AMBN,
PODXL2, CCNH, SMPD3, IRF2, EPHA7, CENPN, PTH, FGF5, HRH3, TSSK1B, KIR2DS4, TXNL4A, SHH, FAM222B, SLC35F6, STAMBP, KCNQ4, ZNF391, AURKB, CCDC134, NECAB3, C11orf21, TUBG1, PITX3, FNDC11,
MYCNOS, ADPRH, CNMD, EFNA5, TP73, PRR34

Decreased expression (216):
AGL, DEPTOR, HIVEP2, RGS16, CCDC93, AVIL, ZNF85, KLHL26, INPP4A, PELI2, NID2, ARID5A, MAN1C1, RBM41, ZNF443, AMPD3, DAPK2, PDP1, TSC1, SRPRB, LPAR2, ZNF195, ANKRD49, SOD2, GEMIN8,
NR1D2, SLC39A14, ARHGAP5, PLPP3, TENM4, WWOX, IGBP1, PPFIBP2, VLDLR, GAL3ST4, CSF1, OXSR1, DENND1B, ZNF430, SOCS1, HADHB, SQSTM1, GJA1, LDLRAD4, CRTC3, ACAP1, UBXN2B, TMEM260, AGO3, SUMO4,
MED13, ABCA1, JUP, GFPT2, CRKL, ZNF253, NUP210, ZBTB43, TSPAN15, TMEM135, MAP2K1, ITGA9, PATZ1, FAM13A, ITGAV, DEPP1, SATB1, MYO1D, TRIM23, CILP, TSEN2, MAGI2, ZCCHC14, JRKL, GSTM4,
WDFY3, KCTD3, MBTPS1, KHDRBS3, FAM193B, BACE1, SAMD4A, FAM168A, ZNF93, CEP295, SSPN, ZNF43, ANKRD6, TBC1D8B, VEGFA, ALOX5AP, ZNF302, NQO2, CYLD, DENND2B, GOLGA2P5, SLC16A2, SERPINB1, EIF2AK3, TNIP2,
PDCL, SETMAR, CDK14, VASH1, PAIP1, PPP1R11, TREM1, RPS25, KCNS3, CD53, ILF3, VPREB1, ARHGEF12, STS, TRIM24, TTLL7, ATG14, KLHL3, IGLL1, COL4A1, TP53BP2, SERPINH1, TRAF3, CASP9, ICAM3,
DTX4, CXCL10, TNFSF15, DUSP3, ZNF506, TADA3, LTF, SLC7A2, APPL1, EFNB2, FAM50B, GALNT2, ERO1A, KCNJ2, FERMT2, ITSN2, COL11A1, PIN4, FOXN3, EEIG1, P2RY13, ARL8B, CD3D, SPRED2, ANGPTL2,
HK2, PLAAT2, RGS5, TRAF1, MMP9, ZNF468, DDR2, JAG1, FNDC3B, FBRS, LY96, LINC01278, INSR, HPGDS, PLPBP, TBC1D9, FBXO34, MKRN2, TOPORS, NINJ2, SAMSN1, MMP8, GORASP1, RGS4, ARMCX1,
FOXE1, PCF11, APOL6, TBXA2R, ZNF395, ANOS1, PLAAT4, PRP4K, NCF4, SLC44A1, PANX1, RAB33A, MORF4L2, DACT1, SC5D, CD177, CYBB, C1S, HSPA2, UST, ZBTB10, ENC1, DIAPH2, PSD3, LARP6,
C3AR1, RGL1, NPAS3, NCKAP1, ADAM19, RNF220, RCAN2, YWHAH, GPBP1L1, NR3C2, ACAD10, MOCS1, SYNJ2, HTRA1, GZMK, PPP3CC
